Organism: Homo sapiens
Source: Enrichr library RNAseq Automatic GEO Signatures Human
Set type: genes differentially expressed between conditions of a GEO RNA-seq study

Up-regulated or higher (250):
PPP6C, CNPY2, CTTNBP2NL, SLC23A2, LCP1, SMG1P5, APBA2, NXT1, ALKBH7, SDCBP, DBT, HSPA12A, FOXRED2, SELENOO, RP4-800G7.2, CST2, SPHK1, SIRPB1, TRAPPC10, OLFML3, SIGLEC7, SERPINB9, TERF2, SNW1, KDM4A,
CACNA1I, SAR1A, MRPL45, AC093162.5, ATP6V1B2, MPP1, EPB41L4A, IQGAP2, NIPAL2, TIA1, THOC6, MRPL16, RB1CC1, COL14A1, EPDR1, SELENOP, MRPS22, ABITRAM, RP11-34P13.15, CD53, CTDSPL2, H2BC17, LARP1B, MTCH2, ZNF275,
SLC31A2, ARHGAP25, SNX10, TNFRSF10C, IGHV5-51, PVRIG2P, PPT2, AKR1B1, PLSCR4, PNRC2, LRPAP1, NOD2, PSMB6, SH3BGRL3, RBPJ, KYAT1, UBE2SP1, TRPV1, GSTM4, ZBED6, TP53, LRRC15, DOLK, CD59, RP11-2C24.9,
ZNRD2, PRDX3, NIF3L1, H2BC26, CHCHD2P2, PTPRC, TCTA, TMEM11, HNRNPA2B1, ZFYVE28, COA7, RPP21, KDM1B, RP11-848G14.5, NBDY, STIMATE-MUSTN1, CEP97, SPIN2A, MAPK12, CCNB2, DNAJA2, MILR1, WNT2, SLK, FAM186B,
TRAK2, TMEM168, TSLIG3C, RRM1, PHB1P12, ZNF821, GAS2L3, MIF4GD, AGAP9, HLA-DOA, AL023806.1, AHCTF1, TMEM123, PRMT5, TRIM22, H2AC16, LY6G5B, MTND1P23, MRPS10, DCUN1D3, CH25H, MTCO3P12, OSCAR, C19orf44, HRNR,
CD40, RP11-864I4.1, HMBOX1, SMCHD1, SLC25A43, CTU2, TTYH2, HES4, RAB13, SLC46A2, FAM20B, TECRP1, USP15, CCL22, SPOCK1, EIF2S2, ATRX, SPIRE1, PISD, SLC17A5, URGCP, PIKFYVE, CHCHD5, SMIM12, CNIH1,
EDRF1, ERP44, LAMP2, NIPSNAP2, NPRL2, P4HA2, INTS8, SLC44A3, SYT17, CYP26B1, NPM1, PDCD11, EPS15, POM121B, ZMYM4, RP11-574K11.31, SLC1A4, FAM111A, ZNF875, PSMG3, RNFT2, RICTOR, S1PR1, DEF6, GSG1,
ZNF346, PHYH, BTN3A2, USP31, IRAK3, ATAD2B, PLEKHA1, SRPX2, FAM89B, SELENOT, NBN, PCDHGA7, MRPS24, GGCX, ACOT9, VAMP3, UQCRH, ADAMTS5, ARHGEF39, NEK7, RP11-100N21.1, DTWD1, GPC6, RPS23, MAP4K3,
ARNT, TBCE, HEXD, BTBD1, UQCR10, PIK3R4, HSD17B4, AL034550.1, SLC25A40, NAGK, OCRL, POC1B, EOLA2, ETAA1, KPNA5, GCDH, PNN, SMG1P3, ACSL4, CD83, MSH6, CCDC137, TPT1P9, FO538757.1, IREB2,
FAM231D, SLC22A5, SNX13, SETD3, SH3RF3, USP25, MTCO2P12, CYB561D1, GOLGA1, RNF157, ARL6IP6, EIF2B5, RP1-40G4P.1, SSBP2, ADCY4, HEATR6, CTNNBIP1, SLC39A6, GALC, ISLR2, GMFG, CLCN5, CXorf38, ERLIN1, PYGL

Down-regulated or lower (250):
ABCA10, ABHD8, AC004813.1, AC005042.2, AC006486.9, AC011513.3, AC016739.2, ADGRG5, ANO9, AQP3, ARF5, ARHGEF35, ARL6IP5, ASB9, BAG3, BAIAP2L1, BAK1, BICDL2, BKGD, BLOC1S4, BMS1P8, BRAT1, C1QTNF12, C6orf132, CA5A,
CACFD1, CAMSAP3, CAPN8, CARS1, CCDC180, CCNQ, CD2BP2, CDC42BPG, CDHR5, CDX1, CEACAM6, CEP170B, CFAP119, CGREF1, CH17-472G23.2, CHCHD2, CHRM3, CHST5, CICP5, CKB, CKS1B, CMTM4, CNGB1, CNOT12, COPE,
CORO6, CRACR2B, CRYBG2, CSKMT, CSNK1A1, CTD-2410N18.5, CWC25, DDI2, DDR1, DDX46, DDX51, DOK4, DYRK1B, EEF1D, EFNA2, EFNB1, EFNB2, EID3, ELMO3, EMILIN3, EPB41L4B, EPS8L1, EPS8L3, EVPL, F8A2,
FAM151A, FAM167B, FAM174B, FAM222A, FAM78B, FBXL6, FER1L4, FHIT, GADD45GIP1, GALNT7, GAPDHP63, GAS6, GDPD2, GIPC1, GJB3, GRK2, GRTP1, GSDMB, GSN, GSTP1, GTF2IP1, H1-2, H4C12, HERC4, HOOK2,
HRAS, HYAL1, INAVA, ING1, ITGB4, KB-226F1.4, KLF16, KRT19, KRT19P1, KRT8, LAMB3, LETM1, LMTK1, LONRF3, LRGUK, LSR, MACROD1, MAZ, MEGF6, METAP1D, METTL25B, METTL27, MIDN, MISP, MITD1,
MTFP1, MTMR11, MYEOV, MYH11, MYH14, MYOZ3, NAA50, NAA80, NBL1, NBPF12, NDUFC2-KCTD14, NF1P11, NHSL3, NLRP2, NOP16, NPIPB6, NRDE2, NSFP1, NUBPL, OR7E14P, PDGFA, PDZK1IP1, PHETA2, PHF2, PHF23,
PHGR1, PIP4K2B, PLEC, PLEKHA4, PLEKHG6, PNPLA2, PPP4R1, PRR15L, PTMS, QSOX1, QTRT2, RAB11FIP1P1, RABEP2, RABIF, RABL6, RANGAP1, RCOR2, RELL2, REPIN1, RGPD1, RHBDD3, RHOXF2B, RNF186, RP11-1264N5.1, RP11-216M21.1,
RP11-274B21.3, RP11-379K17.9, RP11-5A19.5, RP11-613M10.9, RP3-461F17.3, RPL12P27, RPL26, RPP25L, RPS14, RPS2P5, SACK1A, SACK1E, SCRIB, SEZ6L2, SF3B2, SHROOM1, SLC22A20P, SLC2A14, SLC39A5, SLC67A1-AS, SMOX, SMPD3, SND1, SNF8, SOX4,
SPDYE10, SPINT2, SPSB3, SPTB, SRBD1, SSPOP, STK40, SULT1A4, SUMO1, TAMM41, TFDP1, TFF3, TLCD3A, TMEM265, TMEM54, TMEM9, TMEM97, TMPRSS2, TMSB10, TNFAIP8, TNIP1, TNRC18, TOM1L2, TPPP, TPRN,
TRABD, TRIM56, TRMT2B, TRPC4AP, TRPM4, TSC22D1, TSEN54, TSPO, UBAC1, UNC5CL, UPK3BP1, UQCC4, UROS, VEGFA, WASH3P, WDR54, WHRN, ZBTB42, ZFP91-CNTF, ZNF132, ZNF414, ZNF646, ZNF675, ZRANB1, ZSCAN12

Set: Matched Primary Liver Metastases GSE147738 1
Study: GSE147738
